Organism: Mus musculus
Source: Enrichr library RNAseq Automatic GEO Signatures Mouse
Set type: genes differentially expressed between conditions of a GEO RNA-seq study

Up-regulated or higher (250):
1600014C23Rik, 1700030J22Rik, Abhd18, Agpat4, Ahnak, Mak, Ammecr1, Amot, Amz2, Ank1, Ankdd1b, Ankrd44, Ano2, Anxa13, Aox4, Ap1s2, Ap3s1, Apoa1, Arid3a, Arid5a, Arl4a, Arl5b, Atad2, Atp11c, Bard1,
BC005537, Bnip3, Braf, C1galt1, Cblb, Ccdc158, Ccnc, Ccng2, Ccnt2, Cdk2ap2, Cdkal1, Cdkn1a, Cebpg, Cfap36, Chst1, Chst11, Chst15, Ciao2b, Cisd2, Clcn3, Clcn5, Clic1, Clpp, Cnep1r1, Cnih4,
Cox4i2, Dach2, Dhx38, Dnah7c, Dynll1, Eda2r, Edn1, Eeig2, Efna5, Eif1, Eif2s3x, Elk4, Emilin2, Epas1, Epc2, Ergic2, Esr1, Fam162a, Fam171b, Fam76b, Fbxo45, Fndc3a, Fndc3b, Fnip1, Frk,
Fsd1l, Fzd5, Gabpa, Gatad2b, Gch1, Gm10053, Gm10401, Gm13689, Gm17097, Gm6061, Gm6526, Golt1b, Gxylt1, H3c14, Has2, Helb, Herc3, Hif1a, Higd1a, Hipk1, Homer1, Hoxd11, Hs3st3b1, Hus1, Ier3,
Ifrd1, Ift70b, Igf1, Ikzf5, Il1r1, Il4ra, Impg1, Itgav, Itpripl1, Jmjd1c, Khdc4, Klf4, Klf6, Klhl15, Klhl28, Kras, Larp1b, Lifr, Lonrf3, Lpin2, Lrp8, Lsm8, Luzp1, Lztfl1, Mamld1,
Med14, Med31, Mest, Mmgt1, Mok, Mroh2a, Mrps6, Nek7, Nemp1, Neto2, Nmb, Nr6a1, Nras, Nudt17, Nup153, Nupr1, Oga, Ormdl1, Ormdl2, Osbp, Ostc, P2ry1, P2ry14, Pafah1b1, Pakap,
Pals1, Pbdc1, Pcdh8, Pdlim5, Phactr4, Phtf2, Picalm, Plk4, Plppr4, Pola1, Prkab2, Prol1, Psma3, Psmb7-ps2, Ptar1, Ptger2, Purb, Pvr, Rala, Ramacl, Rap2c, Rb1cc1, Rbm41, Rc3h1, Reep3,
Rgcc, Rgs9, Rhox5, Rmnd5a, Rnf111, Rnf217, Robo2, Rock1, Rtn4, Rybp, S100a3, Samd4, Samtor, Scube3, Sec11a, Sec24a, Selenok, Selenot, Sema3e, Sertad1, Sft2d2, Sfxn4, Sh3bgrl2, Sirt1, Slc37a2,
Slc4a7, Slfn10, Smarca5-ps, Smcr8, Snapc3, Spag9, Spef2, Stard3nl, Stc1, Steep1, Synj1, Tac1, Taf4b, Tbpl1, Tcte2, Tgfbr1, Tial1, Timp4, Tmed5, Tmem14c, Tmem263, Tmem47, Tmsb15l, Tmtc2, Tnfaip6,
Tnpo1, Tra2a, Ttbk2, Tut7, Uchl4, Uhmk1, Uso1, Usp15, Usp31, Usp32, Vkorc1l1, Blm, Wdr26, Wdr44, Xpo1, Xpr1, Yy1, Zbed6, Zdbf2, Zfp655, Zfp711, Zfp82, Zfx, Zpld1, Zswim6

Down-regulated or lower (250):
Hgsnat, Pik3ip1, Galm, Awat2, Gne, Gsdmd, Wdr55, Cog8, Thap7, Hdc, Nprl2, Ints9, Slc25a40, Smoc1, Bin1, Gstz1, Wtip, Sord, Polrmt, Cyp7b1, Gsto1, Polr1b, Ppfia3, Rgl1, Parl,
Ssbp4, Iqch, Mvb12a, Kctd2, Cpt2, Tmem231, Klhl22, Slc27a1, Ccnjl, Coq9, Bcap29, Ube3d, Zfp707, Fkbp6, Kat2a, Sntg2, Rgs11, Eid2, Prdx5, Haghl, Nme4, Tcn2, Dcaf4, Parp10, Slc46a1,
Rnf182, Cfap126, Uri1, Phykpl, Chadl, Fhl1, Gm44973, Dusp28, Elmod3, Lrch4, Psme1, Pou2af3, Bloc1s5, Uap1l1, Sorbs3, Letmd1, Acsm3, Fdxr, Oxld1, Acads, Rogdi, Det1, Stat2, Ivd, Ccdc125,
Ccs, Pcgf6, Zswim1, Smarcal1, Fbxl6, St6galnac4, Lhpp, Bid, Sult5a1, Mettl22, Commd5, Pex6, Sdr39u1, Rhbdf1, Tdrd3, Mrps34, Ttpa, Mx2, Exosc5, Nim1k, Ccdc61, Rtkn, Echdc3, Mtap, Zfp219,
Pgap2, Prkab1, Tyw1, Gypc, Pnpo, Mat2a, Ptpn9, Inca1, Tmcc2, Gm6741, Thap11, Vps35l, Hexa, Scx, Bdh2, Mri1, Hibadh, Rab3il1, Sac3d1, Kcnk5, Slc29a1, Acad8, Thrsp, Cables2, Dmac2,
Mettl24, Exoc3l4, Fkbp9, Cops7a, Agk, Sephs2, Hspa12a, Nelfb, Eef2kmt, Lrpprc, Metrnl, Ramp1, Prpsap1, Tspan4, Zfp94, Pcca, Sdhaf1, Acp5, Abhd4, Urod, Plbd2, Pecr, Zfp428, Thnsl2, Scrn2,
Rai2, Fbxo31, Ccdc57, Plin3, Nipsnap2, Glce, Poldip2, Tnip1, Dusp7, Rhbdd3, Akr1b1, Gramd1a, Egfl7, Igfbp2, Phf7, Vps41, Hadh, Septin4, Pfkfb1, Pter, Msto1, Lgals3bp, Brat1, Nt5m, Zgpat,
Ttc39b, Rpap2, Maob, Dph7, Fahd2a, Plekhf1, Mfge8, 1110065P20Rik, Zfp286, Fxyd6, Acaa1a, Wdr46, Lysmd2, Sh3glb2, Mrm1, Rilpl2, Fam234a, Bckdha, Zfp580, Dync2i2, Lrrc42, Zscan30, Dus4l, Cul9, Ano10,
Fech, P2rx4, Pdk2, Ifi47, Aldh6a1, Maged2, Sirt4, Dynap, Polr1e, Mcat, Slc25a35, Pycr1, Otub2, Fbxo21, Acat1, Iigp1, Mypop, Hsd17b8, Oas1c, Abhd11, Smarcd2, Neil2, Rbck1, Mpnd, Prxl2b,
Ldhb, Zbtb25, Eif2b3, Idua, Grn, Trmt9b, Leng9, Fam217a, Klc4, Ccdc51, Afg3l2, Oas1a, Bad, Hmgcs2, Taok3, Mmp14, Slc25a39, Pebp1, Ctns, Sirt2, Txnrd3, Rrs1, Fuca1, Rasgef1b, Mtg1

Gene list: Alteration Cumulus Clpp Reproductive GSE102756 1
Study: GSE102756
